CPC006 MCF7 24H-cyt997-1.0
Homo sapiens, Enrichr library LINCS L1000 Chem Pert

Set type: genes differentially expressed after treatment with a drug or compound
Resource: https://clue.io/

Up-regulated or higher (145):
- DNAL4 (dynein axonemal light chain 4)
- CDC40 (cell division cycle 40)
- HTR3A (5-hydroxytryptamine receptor 3A)
- PNLIPRP2 (pancreatic lipase related protein 2 (gene/pseudogene))
- BNIP2 (BCL2 interacting protein 2)
- CYP51A1 (cytochrome P450 family 51 subfamily A member 1)
- TAFAZZIN (tafazzin, phospholipid-lysophospholipid transacylase)
- ZNHIT2 (zinc finger HIT-type containing 2)
- ABHD6 (abhydrolase domain containing 6, acylglycerol lipase)
- FDFT1 (farnesyl-diphosphate farnesyltransferase 1)
- COPZ1 (coat protein complex I subunit zeta 1)
- ELF5 (E74 like ETS transcription factor 5)
- ZNF79 (zinc finger protein 79)
- LDAH (lipid droplet associated hydrolase)
- ATP2A3 (ATPase sarcoplasmic/endoplasmic reticulum Ca2+ transporting 3)
- DTNB (dystrobrevin beta)
- OGFOD1 (2-oxoglutarate and iron dependent oxygenase domain containing 1)
- CTNNAL1 (catenin alpha like 1)
- AGL (amylo-alpha-1,6-glucosidase and 4-alpha-glucanotransferase)
- PPP2R3C (protein phosphatase 2 regulatory subunit B''gamma)
- TSKS (testis specific serine kinase substrate)
- CEP104 (centrosomal protein 104)
- ARF4 (ARF GTPase 4)
- OR2W1 (olfactory receptor family 2 subfamily W member 1)
- ASMTL-AS1 (ASMTL antisense RNA 1)
- OTOF (otoferlin)
- CPN2 (carboxypeptidase N subunit 2)
- CYLD (CYLD lysine 63 deubiquitinase)
- NUDT9 (nudix hydrolase 9)
- EI24 (EI24 autophagy associated transmembrane protein)
- ARFIP1 (ARF interacting protein 1)
- FAM153A (family with sequence similarity 153 member A)
- ALG12 (ALG12 alpha-1,6-mannosyltransferase)
- CTTN (cortactin)
- GPR153 (G protein-coupled receptor 153)
- INTS9 (integrator complex subunit 9)
- BMP10 (bone morphogenetic protein 10)
- DYRK2 (dual specificity tyrosine phosphorylation regulated kinase 2)
- ADD1 (adducin 1)
- ZNF787 (zinc finger protein 787)
- BMP1 (bone morphogenetic protein 1)
- KCNK1 (potassium two pore domain channel subfamily K member 1)
- BCR (BCR activator of RhoGEF and GTPase)
- CSPP1 (centrosome and spindle pole associated protein 1)
- CTSB (cathepsin B)
- CHPF2 (chondroitin polymerizing factor 2)
- BCLAF1 (BCL2 associated transcription factor 1)
- ITGB2 (integrin subunit beta 2)
- CCL19 (C-C motif chemokine ligand 19)
- FGF5 (fibroblast growth factor 5)
- ANKRA2 (ankyrin repeat family A member 2)
- RPN1 (ribophorin I)
- KCNK7 (potassium two pore domain channel subfamily K member 7)
- CDK17 (cyclin dependent kinase 17)
- RABGAP1L (RAB GTPase activating protein 1 like)
- GRN (granulin precursor)
- HSPA13 (heat shock protein family A (Hsp70) member 13)
- PIGB (phosphatidylinositol glycan anchor biosynthesis class B)
- LAMP5 (lysosome associated membrane protein 5)
- CREBL2 (cAMP responsive element binding protein like 2)
- AKR1A1 (aldo-keto reductase family 1 member A1)
- BAHCC1 (BAH domain and coiled-coil containing 1)
- GUCY1A1 (guanylate cyclase 1 soluble subunit alpha 1)
- CARS2 (cysteinyl-tRNA synthetase 2, mitochondrial)
- OXCT1 (3-oxoacid CoA-transferase 1)
- ATP2B3 (ATPase plasma membrane Ca2+ transporting 3)
- CD44 (CD44 molecule (IN blood group))
- ARF6 (ARF GTPase 6)
- ERLIN1 (ER lipid raft associated 1)
- CHST3 (carbohydrate sulfotransferase 3)
- DNAJC22 (DnaJ heat shock protein family (Hsp40) member C22)
- ARHGEF10 (Rho guanine nucleotide exchange factor 10)
- AKIRIN2-AS1
- ZNF443 (zinc finger protein 443)
- CLDN7 (claudin 7)
- EDEM3 (ER degradation enhancing alpha-mannosidase like protein 3)
- ATRAID (all-trans retinoic acid induced differentiation factor)
- AKR1B1 (aldo-keto reductase family 1 member B)
- CCND2 (cyclin D2)
- NPC1 (NPC intracellular cholesterol transporter 1)
- KIRREL1 (kirre like nephrin family adhesion molecule 1)
- EPOR (erythropoietin receptor)
- TMT1A (thiol methyltransferase 1A)
- EEF1D (eukaryotic translation elongation factor 1 delta)
- BNIP3 (BCL2 interacting protein 3)
- DCX (doublecortin)
- EIF4E (eukaryotic translation initiation factor 4E)
- HLA-DRA (major histocompatibility complex, class II, DR alpha)
- GLUL (glutamate-ammonia ligase)
- RAC2 (Rac family small GTPase 2)
- MBNL1 (muscleblind like splicing regulator 1)
- DTL (denticleless E3 ubiquitin protein ligase adapter)
- HSF4 (heat shock transcription factor 4)
- B3GALT2 (beta-1,3-galactosyltransferase 2)
- PPARD (peroxisome proliferator activated receptor delta)
- ACAA2 (acetyl-CoA acyltransferase 2)
- ZNF783 (zinc finger protein 783)
- PDE4A (phosphodiesterase 4A)
- INTS3 (integrator complex subunit 3)
- EIF4ENIF1 (eukaryotic translation initiation factor 4E nuclear import factor 1)
- CPD (carboxypeptidase D)
- KLHL21 (kelch like family member 21)
- NALF1 (NALCN channel auxiliary factor 1)
- CLDN15 (claudin 15)
- SH3BP5 (SH3 domain binding protein 5)
- EMC7 (ER membrane protein complex subunit 7)
- EIF2B3 (eukaryotic translation initiation factor 2B subunit gamma)
- NEMP1 (nuclear envelope integral membrane protein 1)
- DECR2 (2,4-dienoyl-CoA reductase 2)
- FGF8 (fibroblast growth factor 8)
- COL11A1 (collagen type XI alpha 1 chain)
- ARIH1 (ariadne RBR E3 ubiquitin protein ligase 1)
- CCDC170 (coiled-coil domain containing 170)
- ADAM17 (ADAM metallopeptidase domain 17)
- JHY (junctional cadherin complex regulator)
- C1orf35 (chromosome 1 open reading frame 35)
- LAMB4 (laminin subunit beta 4)
- MTHFD2 (methylenetetrahydrofolate dehydrogenase (NADP+ dependent) 2, methenyltetrahydrofolate cyclohydrolase)
- CEP76 (centrosomal protein 76)
- JPT2 (Jupiter microtubule associated homolog 2)
- AGPAT1 (1-acylglycerol-3-phosphate O-acyltransferase 1)
- GNL3LP1 (G protein nucleolar 3 like pseudogene 1)
- ARHGAP25 (Rho GTPase activating protein 25)
- STAT1 (signal transducer and activator of transcription 1)
- ISG20 (interferon stimulated exonuclease gene 20)
- PRPF18 (pre-mRNA processing factor 18)
- RAD50 (RAD50 double strand break repair protein)
- ZNHIT3 (zinc finger HIT-type containing 3)
- KCNF1 (potassium voltage-gated channel modifier subfamily F member 1)
- ARHGAP28 (Rho GTPase activating protein 28)
- AIMP2 (aminoacyl tRNA synthetase complex interacting multifunctional protein 2)
- HROB (homologous recombination factor with OB-fold)
- FBXL6 (F-box and leucine rich repeat protein 6)
- AIRE (autoimmune regulator)
- CDHR1 (cadherin related family member 1)
- CHRNA4 (cholinergic receptor nicotinic alpha 4 subunit)
- CUL9 (cullin 9)
- PLEKHM1 (pleckstrin homology and RUN domain containing M1)
- EIF5B (eukaryotic translation initiation factor 5B)
- PREP (prolyl endopeptidase)
- FAM149B1 (family with sequence similarity 149 member B1)
- ZNHIT6 (zinc finger HIT-type containing 6)
- SLC26A1 (solute carrier family 26 member 1)
- ATG4A (autophagy related 4A cysteine peptidase)
- BHLHE40 (basic helix-loop-helix family member e40)

Down-regulated or lower (173):
OGFOD3, ADAM2, CLTC, CDHR5, RAB5IF, GATA4, CLN3, GTF2E1, HARS1, ALX1, BAIAP2, CDC16, EP300, ANKRD2, CDK4, CLDN11, COMMD4, WBP1L, H1-10, CACNG2, CDC14A, FAM117A, FGF21, BHMT2, AFF1,
RAB31, BCAR3, AP3B1, CAMLG, CLEC5A, ALDH3B1, ZNF586, BMP2K, ARTN, KIF14, ERBB2, AMD1, AGBL2, DEFB1, TMEM267, EEF1D, CD7, CYCS, MNAT1, SKIC8, CENPN, RAB27A, ATIC, CES3, DAPK3,
EHMT1, ACTB, FXYD3, PGGHG, ALDH18A1, BRCA2, CDKN1A, CD4, DNAJA2, ACOX3, TOPBP1, FAM120A, C14orf93, GREM1, ABCG1, EPX, IL17RC, SIRAL2, UBR5, ATF4, EDEM1, ANKRD12, MBTPS1, BCL6, CTNNA1,
CEP97, APBA3, FLAD1, ATP2A3, FOLH1, CASKIN2, TIMELESS, FPGS, PTPN13, ATG5, MYL9, CRISP3, WIPI1, BBLN, CLOCK, ABCC3, ERO1A, ELAVL4, ANO10, CALM1, APOC4, CNOT3, KHDC4, COX7B, RBM15B,
DPM3, CD6, TACC2, IQGAP1, DHX9, DUSP3, NRIP3, LRRC41, LAGE3, WIPF2, GAR1, CALCRL, CD3G, COPB2, ASGR2, ADCY1, SATB1, FAM149A, TRPM3, GART, FXR1, RPL39L, CAPN3, NRP1, CCL5,
B4GALT7, LSR, IMPDH1, COA1, COX11, AUP1, WASF3, TM9SF3, CNOT4, DNAH17, EPRS1, GPLD1, DOP1A, NNT, CASP10, TMEM109, ADRB2, B3GALT1, MATCAP2, COL4A6, DCAKD, LHCGR, LBR, CTRL, RAI14,
ADAMTS7, KIR3DL3, ALDOC, DECR1, PRPH, GRIN1, ADGRG1, ABCD1, CALML3, CYP2C9, ARHGAP35, IRF5, RALA, CRK, NPHP4, AKAP13, ADAM5, ZNF813, AGPAT5, ANXA3, DUSP14, CCL18, CHTOP
